Organism: Homo sapiens
Source: Enrichr library Sciplex Drug Perturbation Signatures 2025
Set type: genes differentially expressed after treatment with a drug or compound
Resource: https://jaspar.elixir.no/

Up-regulated or higher (500):
AAK1 ABHD17C ABHD2 ABL2 ACTG1 ADCY1 ADIPOR2 ADNP AGPAT3 AGR2 AHNAK AIG1 AKAP9 AMBRA1 ANAPC5 ANK3 ANKIB1 ANKRD28 ANKRD50 ANO10 ANXA2 AP1M2 AP3B1 APEX1 APOD
APP APPBP2 ARHGAP12 ARHGAP5 ARHGEF3 ARID1B ARL15 ARPC1B ARRB1 ARRDC1 ARSG ATOSA ATP2A2 ATP2C1 ATP5F1E ATP8B1 ATP9A ATXN2 ATXN7L1 AXIN1 BAZ1B BCAR3 BCAS1 BCAS2 BCAS3
BCAS4 BCLAF1 BLTP2 BPTF BRWD1 CA8 CADM1 CALCR CAMK1D CAMK2N1 CAMSAP2 CAPN1 CAPNS1 CARM1 CAV1 CBX5 CCDC170 CCDC88C CCDC92 CCSER1 CD151 CD2AP CDIN1 CDK6 CENPB
CFAP97 CHD9 CIZ1 CLSTN1 CLU CMYA5 COG7 COMMD10 COX6A1 COX8A CREBBP CRK CSAD CSE1L CTBP2 CTNNA1 CUX1 CYP20A1 CYRIB DCAF10 DCBLD2 DCDC2 DENND1A DENND4A DFFA
DHTKD1 DHX32 DIDO1 DNAJC1 DNM2 DOCK5 DOCK8 DPF2 DPYD DSTYK DYNC1LI2 DYNLL1 ECE1 ECHDC2 EDEM3 EEA1 EEF1A2 EEF2 EIF3H EIF3J ELF2 ELOF1 EMSY ENO1 EP300
EPB41L1 EPB41L5 EPRS1 EPS15 EPS8L2 ERBB3 EXOC4 EXOSC10 FAM13B FAM174B FAM193B FBXL17 FNBP1 FNBP4 FOXN3 FOXP1 FOXRED2 FTL FXYD3 FZR1 GABPB2 GALNT10 GAN GAPDH GAREM1
GATA3 GATAD2A GINM1 GM2A GNA13 GNAS GOPC GRB2 GRN GTF3C1 GUSB HAGH HECW2 HELZ HERC4 HMCN1 HNRNPK HP1BP3 HS3ST3A1 HS6ST3 IDH3G IMMP2L INPP4B INTS6 IQCE
IRF2BPL IRS1 ITGB4 ITPR2 ITPRID2 JAK1 JMJD1C KALRN KANK1 KIF5B KLHL36 KMT2A KMT2E KMT5B KPNA1 KPNB1 KRCC1 KRT19 KRT8 KYNU LAMP1 LARP4B LEMD3 LGALS3 LITAF
LLGL2 LMBR1 LMF1 LMTK2 LOC112694756 LRP10 LRP5 LRRC58 LSR LYPD6B MACROD2 MALRD1 MAML2 MAN1A2 MAN2A1 MANEAL MAP2K5 MAP4 MAPKAP1 MARCHF7 MARK3 MAVS MCM9 MCRS1 MDH1
MED12L MED13 METAP2 MFHAS1 MGME1 MGST1 MIPOL1 MPP2 MRI1 MRPL12 MRPL13 MSL1 MTF2 MTG2 MTHFD1 MTIF2 MUC16 MXD4 MYO5C MYO6 MYO9A MYO9B NAALADL2 NAV1 NBEA
NCKAP5 NCOA2 NCOR2 NDUFB10 NDUFV3 NECAB1 NEDD4 NEDD4L NFATC3 NHERF1 NHS NIPBL NR2C2 NRG3 NSD1 NT5C2 NUCB1 NUDT3 NUFIP2 OXNAD1 PABPC1 PACS1 PAPOLA PAPSS2 PARK7
PATJ PCBP2 PCED1B PCLO PCSK6 PDCL PEAK1 PFN1 PGCKA1 PHACTR4 PHIP PIGL PIGU PIK3C2A PIK3R1 PIP5K1A PISD PITPNC1 PKP4 PLD3 PLEC PLEKHA5 PLEKHA7 PLOD2 PLXND1
PNPLA8 POGZ PPFIA1 PPIF PPM1D PPP1CB PPP1R15B PPP3CA PPP4R3A PRKCA PRMT1 PRR14L PRRC2C PTPN13 PTPRE PTPRF PTPRJ PTPRS PUF60 QKI RAB11FIP4 RAB40C RACK1 RAD21 RAD9A
RALGAPA1 RBBP8 RBM3 RBM47 RBMX RC3H1 RDX REST RHOBTB3 RNASE1 RO60 ROCK2 RPL10A RPL11 RPL12 RPL13A RPL15 RPL18 RPL18A RPL19 RPL23 RPL28 RPL30 RPL32 RPL34
RPL35 RPL36AL RPL37A RPL38 RPL7A RPL8 RPLP0 RPLP1 RPS10 RPS11 RPS12 RPS13 RPS14 RPS15 RPS17 RPS18 RPS2 RPS20 RPS27 RPS27A RPS28 RPS29 RPS3 RPS4X RPS5
RPS6 RPS6KB1 RPS8 RSBN1 RSL24D1 SCUBE2 SEC13 SELENBP1 SEMA3C SETD5 SFMBT2 SFPQ SGMS1 SH3GLB2 SHANK2 SKA2 SKP1 SLC12A2 SLC19A2 SLC20A2 SLC22A23 SLC24A3 SLC25A37 SLC30A5 SLC38A1
SLC39A11 SLC43A2 SLC44A1 SLC6A14 SLC71A2 SLC7A2 SLCO3A1 SMAD3 SMIM14 SMYD3 SNTB2 SNX2 SNX29 SPATA17 SPTLC2 SRP72 SRPK2 SRSF7 SS18L1 SSBP3 STARD10 STARD13 STC2 STK10 STK24
SUMF1 SUMO2 SUPT6H SYNCRIP SYTL2 TAB2 TACC1 TAF3 TAF4 TANC1 TAOK1 TBC1D9B TC2N TCF7L1 TECPR2 TGFB2 TLE5 TLN2 TM9SF4 TMEM117 TMEM164 TMEM165 TMEM87A TMTC4 TNS3
TOB1 TOB2 TOM1L2 TOP1 TOP2B TPGS1 TRAM2 TRIM37 TRPC4AP TTBK2 TTC3 TUG1 TXNRD1 UACA UBAP2 UBE2H UBR5 UBXN4 UBXN7 UNC45A USO1 UTP20 UTRN VPS28 VPS8
WBP1L WDR20 WDR37 WDR59 WNT7B WWC2 WWC3 WWP1 WWP2 XIAP XPO1 YBEY YLPM1 YTHDF1 ZCCHC10 ZFP36L1 ZFP36L2 ZKSCAN1 ZMIZ1 ZNF217 ZNF236 ZNF385B ZNF789 ZNF791 ZSWIM6

Down-regulated or lower (497):
AARS1, ABCA12, ABCF1, ACAP2, ACBD6, ACTN1, ADAR, AFG2A, AGAP1, AGO2, AKAP13, AKT1, AMZ1, ANKRD11, AP2M1, AREG, ARHGEF11, ARID2, ARID4A, ARPC2, ARPC3, ASH1L, ASPM, ASTN2, ATAD2,
ATAD2B, ATF7IP, ATIC, ATP2B1, ATP5F1B, ATXN7L3B, B4GALT1, BCL2L1, BCR, BDP1, BIRC6, BMP7, BOD1L1, BRIP1, BTAF1, BTBD1, CACNA1C, CASK, CCDC138, CCDC14, CCDC47, CCDC6, CCNF, CCNI, CCT3,
CD81, CDC42BPB, CDK7, CDKAL1, CDYL, CENPE, CENPF, CENPP, CERCAM, CERS6, CHD4, CHD6, CHLSN, CLASP1, CLIC4, CLINT1, CLTA, CNOT2, COL4A5, COP1, CPT1A, CSDE1, CSNK1A1, CSNK2A2, CST3,
CTNNB1, CTSD, CUEDC1, CUL3, CYBA, DDB2, DDRGK1, DDX56, DGKH, DHCR7, DHDDS, DIP2B, DLC1, DLG1, DLG5, DNAAF9, DNAJB6, DSCAM, DSPP, DSTN, DTNA, DYNC1H1, DYRK1A, EEF1D, EEIG1,
EFL1, EHMT1, EIF2AK2, EIF2S1, EIF3I, EIF4G1, EIF4G3, EIF5AL1, EPB41L2, EPHA4, ERBIN, ERMP1, ERRFI1, ESCO1, ESRP1, ETF1, ETFA, EVL, EXOC6B, FAF1, FAM120B, FAM120C, FANCA, FANCD2, FAXDC2,
FHIT, FKBP8, FLNA, FN1, FOXN2, FOXO3, GAPVD1, GFRA1, GID8, GIGYF2, GIPC1, GLG1, GLRX3, GMDS, GNA12, GNPDA1, GPATCH8, GPD2, GPHN, GREB1, GRHL2, GSE1, H2AC6, H3-3B, HACD3,
HDGF, HECTD4, HELZ2, HERC1, HIF1A, HLCS, HLTF, HNRNPA2B1, HNRNPF, HNRNPLL, HPRT1, HSPA8, IDH2, IFI27, IFI6, IFITM3, IGF1R, IGFBP4, ILF3, ILRUN, INF2, IP6K2, IQANK1, IQCB1, IRF3,
ISG15, ITFG1, ITPK1, JAK2, JARID2, JPT2, JUP, KANSL1, KATNIP, KCMF1, KDM4B, KHDRBS1, KIAA0319L, KIF1B, KITLG, KLHL20, KMT2C, KPNA2, KPNA3, KSR2, L2HGDH, LAMP2, LATS1, LCOR, LDAH,
LDLRAD4, LGALS3BP, LMNA, LMNB1, LPP, LRBA, LRIG1, LRMDA, LRP1B, LRPAP1, LRRFIP1, LRRFIP2, LY6E, MACF1, MACROH2A1, MAGI3, MAML3, MAP3K20, MAPK14, MARCHF9, MAST4, MBTPS1, MDM2, MED13L, MEF2D,
MEIS2, MGAT5, MGP, MIPEP, MKI67, MKLN1, MLLT10, MLLT3, MLPH, MLXIP, MMS19, MROH1, MRPS18A, MSH2, MSI2, MTA3, MTDH, MYADM, MYO10, MYOF, NAA15, NAA20, NAA25, NCAM2, NCKAP1,
NCOA1, NCOA3, NCOA6, NEBL, NFAT5, NHP2, NHSL1, NINJ1, NOP58, NOS1AP, NPAS3, NPLOC4, NRCAM, NRIP1, NSD3, NSMCE2, NT5C3A, NUP205, NUP58, NUP98, OAZ1, P4HB, PALLD, PAN3, PARD3,
PARD6B, PARN, PARP14, PCDHB16, PDCD4, PDS5A, PEBP1, PFDN4, PHB1, PHF14, PHF20, PHLPP1, PKIB, PKM, PLCB1, PLEKHA6, PMEPA1, PNKD, POLA1, POLK, POLR2A, POM121C, PPA2, PPIB, PPM1G,
PPP1R13B, PPP2R5E, PRC1, PRICKLE2, PRIM2, PRKCE, PRKCI, PRKCSH, PRKDC, PRKRIP1, PRKX, PRPF40A, PRR11, PSEN1, PSMD5, PSME3IP1, PTAR1, PTBP1, PTBP2, PTGES2, PTK2, PTPN2, PTPRA, PTPRK, PTRH2,
PUM1, PUM2, PXDN, R3HDM2, RAB10, RAB22A, RAB30, RAB31, RAB3GAP2, RAB7A, RABGAP1, RABL3, RABL6, RAD51B, RALGPS2, RALY, RANBP2, RASSF8, RB1CC1, RBM15, RERG, RFWD3, RHEB, RNASE3, RNF130,
RNF168, RPL4, RPN1, RPN2, RPRD1A, RPRD2, RREB1, RRP1B, RTN3, RUNX1, S100A11, SACK1B, SCARB1, SCD, SCD5, SDK1, SEC11A, SELENOI, SERPINA3, SET, SETD2, SETD3, SETX, SF1, SFTPA2,
SFXN1, SGCG, SH3BGRL, SHISA5, SHPRH, SHROOM3, SIDT1, SLC1A5, SLC25A1, SLC35E1, SLC44A2, SLC4A7, SLC9A7, SMARCA4, SMG1, SMG6, SMURF1, SND1, SNRPD2, SOX4, SPAG9, SPATS2, SPATS2L, SPG11, SPRED2,
SPTAN1, SPTSSB, SREBF2, SSR1, ST3GAL1, ST8SIA6, STAT1, STC1, STRBP, SULF2, SUPT16H, SVIL, SYAP1, SYNE2, SYT1, TAF1B, TAF2, TAF7, TANC2, TANGO6, TAOK3, TAPBP, TASP1, TBC1D8, TBC1D9,
TBL1X, TCERG1, TFF1, THBS1, THOC2, THRB, THSD4, TMCC1, TMEM178B, TMEM205, TMEM260, TMPRSS4, TMSB10, TNPO1, TNRC6B, TPI1, TPM4, TPR, TPX2, TRAPPC9, TRIM33, TRIM56, TRIO, TRPS1, TRUB2,
TSEN2, TTC28, TUBD1, TXNDC12, UBAC2, UBB, UBE2K, UBE2L3, UBE2M, UBE2O, UGDH, UHRF2, USF3, USP14, USP15, USP32, USP34, VCL, VCP, VKORC1L1, VMP1, VPS13B, VPS29, VWA8, WDR33,
WDR43, WDR45, WDR70, WDR73, WWC1, WWOX, XBP1, XPO4, XRCC6, YWHAB, YWHAE, YWHAZ, YY1, ZDHHC7, ZFC3H1, ZFR, ZMYM2, ZMYND8, ZNF638, ZNF687, ZNFX1, ZZZ3

Gene list: MCF7 BMS-536924 100NM 24H
